# MAPK1 knockdown 96h A549

Organism: Homo sapiens
Source: Enrichr library L1000 Kinase and GPCR Perturbations
Set type: genes differentially expressed after knockdown, knockout, mutation or overexpression of the named gene
Resource: https://clue.io/

Up-regulated or higher (300):
AAK1 ACAP2 AFF2 ALOXE3 AMBRA1 ANXA2P1 AOC2 ARR3 ASIC3 ATF7IP ATP2B3 AVP B3GALT2 BAIAP2 BEAN1 BMP8A BNC1 BOK BRD7P3 BRF1 BRSK2 BTNL2 C14ORF56 C1orf50 C3orf36
C5AR2 CACNA1B CACNA1E CACNA1I CADPS CALD1 CALM2 CCDC28B CCIN CCKAR CDC42EP2 CDH22 CDK13 CDKL1 CDKL5 CEACAM4 CEP170B CHD4 CHRNE CLCNKB CLDN11 CNKSR2 CNOT4 CNTN2 CPLANE2
CTIF CUX1 CYTH3 DAGLA DDO DGCR5 DISC1 DNAH17 DOCK5 DOCK9 DRD3 DRICH1 EHD1 EML3 EPS15L1 ESS2 ETV3 EVI5 EVX1 FAM76A FCGR1A FFAR3 FGF3 FKBP6 FNDC8
FOXE3 FRMD8 FSTL4 GABARAPL3 GABRG3 GABRQ GAD2 GALR3 GAPDH GJA9 GLP2R GLRA1 GPR12 GPR50 GPX5 GRID2 GRIN2C GRK1 GRM7 GRTP1 GTF3C1 GUCY1A2 GUCY2F H1-6 H3-4
H4C4 HAAO HCN4 HIGD1B HSD17B14 HTR5A HUS1 HYDIN IFNA6 IFNW1 IGH IKZF2 INHA INSRR INTS15 ITGA9 JAK3 JPH2 KATNIP KCND3 KCNJ4 KCNV1 KIAA0408 KIF17 KIRREL1
KIT KLHL35 KLK14 KPLCE KPNA6 KRT33B KRT34 KRT37 KRT38 KRT81 KRTAP1-1 LANCL2 LINC03124 LOC100130331 LOC100130741 LOC100506571 LOC441601 LOC730227 LOC79999 MARK2 MAST2 MC3R MOG MOGAT2 MRAS
MRTFA MT4 MTF1 MTOR MYCT1 N4BP1 NDUFAF5 NECAB2 NEU2 NEUROD2 NEUROD4 NEUROG3 NGF NLE1 NOS2 NPHP1 NPVF NR5A1 NRDE2 NRL NTN3 NTSR2 OPLAH OPN1SW OR12D2
OR2B2 OR2J2 OR7C1 OTUD4 P2RY4 PAX4 PCDHA6 PCDHA9 PCK2 PDE1C PDGFB PDPK1 PDZD7 PHF20 PHF24 PHLDA3 PHLDB1 PHYHIP PIK3R4 PKP1 PLA2G2E PLEKHG3 PLSCR3 PMFBP1 PNLIPRP1
POU6F2 PPARD PPFIA2 PPY2P PRAMEF10 PRELP PRO2964 PSORS1C1 PTCH2 PVT1 PYGO1 RABL3 RAD54L2 RAI1 RASAL2 RBPJL RCVRN RDH8 RERGL REXO4 RGS6 RIF1 RNF40 RPL13P5 RREB1
RRH RUFY3 RUNX2 RUSC2 SAA3P SACK1E SEMA3D SH2B1 SHISAL1 SHPK SLC12A4 SLC13A2 SLC16A8 SLC38A7 SLC49A3 SLC6A5 SLC7A4 SMAD5-AS1 SMG6 SMIM2 SNTB2 SNX1 SP3P SPIN2A SPTLC3
SQSTM1 SRPK2 STMN3 STOML1 SUGP1 SYN3 SYT12 TACR1 TAF6L TAS2R7 TAS2R9 TIAM2 TMC7 TMEM74B TP63 TRAF2 TRAV8-3 TRBC2 TREML2 TRPC4 TSKS TSSK2 TTLL5 UBC UBOX5
UBR4 UBXN1 ULBP1 ULK2 URB1 VENTX VEZT VPS13B WNT10B WRNIP1 WSCD2 XCR1 YIF1B ZBTB7A ZC3H7B ZFYVE26 ZIC4 ZNF154 ZNF174 ZNF197 ZNF335 ZNF484 ZNF79 ZRSR2 ZSWIM1

Down-regulated or lower (300):
ABCC9, ABI2, ABRAXAS2, ADAM18, ADGRB2, ADRA1A, AFF3, AGPAT1, AK1, AKAP4, AKT2, ALX4, AMOT, ANKHD1, AP4S1, APBA1, APC2, AQP4, ARMCX4, ASIC1, ASIC4, ATP2A2, AUNIP, BIRC5, BLVRA,
BTF3P11, C10orf95, C1QL1, CACNB1, CACYBP, CALM1, CAPN10, CASR, CAV3, CCNE2, CCR8, CCT8, CD40LG, CD46, CD5L, CD81, CDK1, CEMIP2, CENPM, CHML, CHRNA10, CLEC2D, CLEC4M, COL4A3, COMMD3,
COX15, CPN1, CTDNEP1, CTLA4, CXXC4, CYP2A7P1, CYP2U1, CYP3A5, DARS2, DDX50, DEFB126, DGKQ, DIS3, DLX4, DNAH3, DNAJC9, DYRK1A, ECD, EDA2R, EEF1G, EFCAB11, EIF3J, ELAC2, ENTPD7, EPN1,
F2RL3, FABP5, FAM120C, FAM66D, FCN2, FGF23, FGF6, FLJ11292, FLOT2, FMO5, FRS3, FUT5, FUT7, GAGE1, GART, GDAP2, GFER, GJA8, GLE1, GLP1R, GLUD2, GNAO1, GPR32, GPR37L1, GPR63,
GPR75, GRK2, GTPBP3, GTSE1, GUCA1B, H1-5, H2BC15, H4C1, HIF3A, HIP1R, HMGN2, HNF1B, HNRNPAB, HPS1, HPX, HS6ST1, HTR7, IBA57, ICMT, IDUA, IKZF5, IL2, IL22, IL25, INO80B,
IPO8, IPO9, ISG20L2, KATNA1, KCNA3, KCNJ9, KCNK10, KISS1, KLF12, KRR1, KRT83, LATS1, LIG3, LILRA1, LILRP2, LLGL1, LMAN2, LMBRD1, LOC100287590, LOC100288594, LOC100294145, LOC145678, LPAL2, LRRC37BP1, MAFK,
MAGEA8, MAN1A2, MAP3K10, MAP3K12, MBTPS2, MCMBP, MED20, MFAP3, MIA2, MIEF1, MIF, MMP16, MRE11, MRPL41, MRPS16, MTSS2, MXD3, MYBPC3, MYNN, MYO15A, MYT1, NABP2, NCAPH2, NCR1, NFYA,
NOP14-AS1, NOVA1, NR2E3, NR6A1, NUDT13, OAZ3, OR10C1, OR2H1, OR7E19P, OSBPL7, OSGEPL1, OTUD7B, PAPSS2, PCBD1, PCDHGA11, PCDHGA3, PCDHGA9, PCDHGC3, PCNA, PHF7, PIGK, PIK3R2, PKD1, PKMYT1, PLA2G6,
PLD2, PLEKHA8P1, PNMA3, POLR2D, PON1, POU3F2, POU3F3, POU3F4, PPIAL4A, PPP2R5A, PPP2R5C, PPRC1, PRICKLE3, PRKY, PROZ, PRPF38B, PSG11, PXMP2, RAB11B, RAB3IL1, RASGRP2, RBBP9, RET, RFX2, RGS11,
RIBC2, RND2, RPE, RPL13, RPL19, RPL23, RPL30, RPL7A, RPLP0, RPLP2, RPS10, RPS13, RPS16, RPS18, RPS19, RPS20, RPS24, RPS27, RPS29, RPSA, SAGE1, SAMD4B, SCAND2P, SCN5A, SEMA4G,
SFI1, SFSWAP, SHOX, SIKE1, SLC15A1, SLC30A5, SLC39A9, SLC5A5, SLC66A1, SLC6A1, SLCO1C1, SPAG8, SPN, SPTB, SSTR5, SSX5, STX17, SUN1, SUZ12, SYMPK, TAAR3P, TAF5, TAOK2, TBC1D22B, TEX13B,
THAP12, TIAL1, TIMM8A, TMEM121, TMEM259, TOP3A, TSPY1, TTPA, USP39, WDCP, WDR55, WDR59, WNT8B, XRCC3, XYLB, ZBTB14, ZBTB18, ZBTB25, ZC2HC1C, ZC4H2, ZKSCAN3, ZMYM3, ZNF215, ZNF276, ZSWIM8
